Perturbed factor: ZKSCAN3 (DataSet_03_415)
Species: Homo sapiens
Database: KnockTF
Method: differential expression after knockdown or knockout of a transcription factor or cofactor; direction is not given

Most changed genes, in the source's order (500):
TNFSF18, DPEP1, SLC15A1, EHF, GRIN2B, OAS1, BMP2, SERPING1, ANXA10, SNTG2, ZBED2, PPP1R1A, PRSS33, SPARC, SPATA18, ZFP30, HBB, SPRR2D, TCN1, ATP8A2, RAD51AP2, VSNL1, SLC38A5, ANKRD1, ITGBL1,
TTN, IGFBP3, ERBB4, EDAR, OR7E91P, CD36, APOBEC3G, SLC2A14, AOAH, RSPO1, DLC1, SLC2A3, CFI, IFI44, MUC13, ALDH1L1, PGBD5, ZNF702P, GNG11, PTPN22, OR2AG2, FOXQ1, GNMT, S100A4, INHBA,
TBX5, SH2D1B, OR51B2, NPY1R, SLC7A10, TCERG1L, ALPK2, SAMD9, LONRF2, KIF19, MX1, KIF1A, LYL1, LIPG, ANGPT2, DAB1, VIL1, LEMD1, CD33, TM4SF18, ZNF432, FGF9, B3GNT6, DNAH11, LY6K,
TSNAX-DISC1, CYP2C18, BST2, ARRDC4, HAS3, CEND1, GRHL3, MAGEB1, PCDHGA2, SUN3, RASGRF1, S100A5, FAM50B, CIDEC, CNDP1, CACNG7, SUSD2, GPR183, PPFIA2, CAMK4, SLC45A2, YPEL4, SPRR2A, RNF151, MIR148B,
FLJ16779, NXPH3, STC1, STK32A, ATP4A, PPP1R1B, XDH, LIN28A, FXYD4, APOA2, KRTAP2-4, CCL5, HOXB8, SCEL, CTSE, GAS2, L1TD1, APOL3, SPATA31J1, MIR130B, MIR567, SPN, ITGB8, IFIT2, PRPS1,
THBS2, XG, YWHAH-AS1, SLC39A2, FAM106A, C14orf39, TRIM34, FER1L5, CAMP, CPLX2, PCDHGA3, BDKRB1, CYP2C9, KLRC4, GSDMC, KRT81, TBX4, KLK11, THBD, KRT23, DNAH9, FPR1, TSHR, TNFSF15, NEUROG2,
LBH, SLC2A7, LOC284412, KRTAP2-2, COL15A1, RBMS3, ANKRD26P1, GBP3, DHRS9, PCDHGB1, KRTAP3-1, RIMS4, CES4A, LINGO4, KRTAP2-1, GP5, SAMD3, ABHD14A-ACY1, HOXB2, EIF4E1B, ZNF850, CD1D, CNR2, INA, ANKRD33,
DHRS2, JAKMIP3, LOC653653, LIF, PCDHGA6, HOXB3, SCN3A, KRT16P2, ORM1, KLRC2, CDH17, GRIN2A, LY6D, GPR55, RFPL3, CLSTN2, ZNF578, KRT16P3, ZNF736, MIR548J, ABCG1, IFI6, OR51B5, KLRG2, CASP4,
RUFY4, ZNF853, KRT80, F2RL2, DZIP1, CD96, SERPINA3, DSG4, GNG2, HPGD, ITGAD, GSDMA, ZAR1L, CA9, DMRTA2, CCDC39, ABO, ATOH8, GPR68, BICC1, SLC24A4, DEK, KCNB1, DLG4, DIO2,
AOX1, CHST4, OR51B4, PGAM2, PSTPIP1, GMFG, FAM182A, FKSG29, GAB3, S1PR1, PIGR, DMRTC1, F10, DPYSL3, ZNF550, HAR1B, KLRC3, NTF3, CXCR2, HOXB4, AFP, GFRA2, KRT83, LGALS4, WNT2,
DLK1, ZNF521, SOSTDC1, OR1J2, CTAGE1, OR13A1, EPHX3, ADAMTS20, MAP1LC3A, CPA5, EFCAB3, ARSH, FAM177B, MIR140, MIR623, HAR1A, MIR1257, DACT1, UTS2, OLFML3, DYNLT4, PI15, LAMA4, PRF1, LHFPL5,
PDE4D, PSMB9, SLC5A1, HK3, NRADDP, GDPD2, CCDC85A, RBFOX3, TMEM31, BEAN1, SLC12A5, SPOCK3, WNT5A, TSLP, CACNA1S, SLCO3A1, PLXNC1, CNN1, LCT, CDK3, FCGR2A, HOXC4, TNFSF13, DDX4, GPRC5D,
ZNF662, SCN2A, BCL11A, KLRC1, MAT1A, IL15, IL18RAP, HLA-DRA, MAML2, GFRA3, HLA-DRB5, TLR3, MCTP1, SH3TC2, ACTN3, MYO3B, IGFL2, MIR491, NLGN1, PLA2R1, TMEM200A, IL13, SACK1C, MLC1, FOXD4L4,
MASP2, UCKL1-AS1, HLA-DPB1, RGN, NXNL2, PRICKLE2, ODAD2, MEOX1, KCTD12, PCDHGB8P, RIC3, MUC17, PGBDF, TERC, BSND, PCDHB15, IFIT3, MKX, FTCD, SLC6A12, CTNNA3, PKDCC, DRD3, EGF, TNFRSF6B,
FSTL4, PLCXD2, ZNF493, PROKR1, HOXB6, ELF5, MIA, GGT5, CD7, FBN2, HOXD13, TOP1P2, TNFSF14, PAGE4, OBP2B, TLR7, PRKAG3, PCDHA1, VAT1L, SPATA31H1, NLRP3, LYLDT1, RPS2P32, COX8C, MYBPHL,
RNF126P1, SLC16A12, CEACAM16, LOC392196, WBP11P1, CXADRP2, DMRTC1B, SNORA70F, MIR3122, BDKRB2, DPF3, TCF21, PKIB, APOC1, MGAT4C, IFIT1, LSP1, XIST, KCNH8, PADI3, SIX2, ADCY4, CYP3A5, NPR1, CCL24,
PCDHGC5, INPP4B, LRP1B, ELMO1, PPP1R16B, PDIA2, ERP27, GSTA1, KLK6, DSC1, SLA, RNF43, AZGP1, ALDH3A1, NCAM1, AMHR2, IGLL1, TIMP4, ROPN1L, MIR593, TNNT2, EGR4, LCTL, LOC285847, CSRNP3,
RPH3A, UPK3A, FREY1, SPARCL1, PCDHGA12, CALCR, LRP2, CCL25, COLEC10, SLCO2B1, GSG1L, EPB41L4A, GALNT9, FSTL5, TGM2, SELENBP1, CLDN6, KLHDC8A, RAB40A, PTX4, CT45A1, OPLAH, TMEM132B, FOXA1, PGM5,
LMOD3, MMP25, B3GALT1, FGG, HBE1, PALLD, FBLL1, SYTL5, MYPN, PADI4, LDLRAP1, POM121L10P, TGFB2, SPATA12, CD74, CRYBA2, DNAH8, KRT9, POU5F1, CD163, CELA3A, FST, ACOT2, TAS2R1, FAM3B,
WDR87, LYPD1, ENPP6, RXFP4, ZNF404, CFAP141, MIR186, MIR1272, FAM111B, UPP1, BCL2L14, TIGD4, MMP13, NHLH1, FUT6, STON2, KLK5, EPHB1, SLC5A4, CNTN2, EXD1, MACROD2, HHATL, S100P, RAB34
